# THBS2

Organism: Homo sapiens
Source: CM4AI KOLF21J CRISPRi Gene Perturbation Atlas, Harmonizome

Up-regulated genes (246):
ACACB ACVR1C ADAM18 ADAM21 ADAM7 AGR3 AKR7A3 ALOX12B ALS2 AMBP ANKRD63 AOC1 APH1A ARG1 ARSI ASCL2 ATP10B ATP6V1C1 ATP9B BMX C11orf91 C21orf140 C2CD4D C2orf66 C4orf17
C8orf48 CACNG3 CAMK2A CASD1 CCDC197 CCNA1 CD19 CD22 CD48 CD96 CEACAM21 CELA2A CEMP1 CFAP65 CFD CHCHD2 CIMAP1B CKM CLDN22 CLEC7A CLK3 CMSS1 CNTNAP3B CPHXL2 CPLX1
CPO CSDE1 CSMD3 CSTL1 CTSL CTU1 CTXN2 CX3CR1 CXCR5 CYP27B1 CYP4A22 CYP51A1 CYS1 DDX53 DES DLK2 DNAAF19 DNAJC14 DPPA5 DSPP EDN1 ESPNL EXOC3L2 EZHIP F2RL2
FABP12 FAM149B1 FAM86B2 FAT4 FGF21 FRK FUBP1 GABRA1 GALE GBX1 GDF10 GIPC3 GIPR GJA3 GLCCI1 GLUD2 GOLGA8T GRAP2 GSTT2B H2AP H3-5 HBZ HDHD3 HEG1 HIC1
HMGCLL1 HSD17B13 HTR1B HTR3E HTRA4 IFI6 IFIT1B IL1RN IMPG1 IQCN ITIH6 KBTBD8 KCNV1 KIF19 KL KLK15 KLK3 KLK7 KPNA7 KRT40 LAMA4 LDB3 LHFPL1 LHFPL7 LMOD3
LOC124902436 LPO LRRIQ4 LRRTM4 MAGEC3 MCCD1 MICA MINPP1 MLN MMP12 MMP13 MOB3B MPIG6B MRC1 MS4A14 MUC17 MYH6 NAPSA NBN NEU4 NFAM1 NKX3-2 NMUR2 NPIPA8 NPIPB15
NPNT NRAP NTSR1 NUP43 OR2AG1 OR2B6 OR56A3 OR5P3 OR6B1 OSR2 PABPN1 PADI1 PARP9 PARVG PHKG1 PIERCE2 PLAAT2 PLCD4 PLEKHJ1 PNOC POLD4 POM121L2 PPP1R14C PPP2R1B PROZ
PRRT1 PSMG2 PTCD2 PTGDR PTK6 PXT1 RAB36 RAET1E RAP1GAP2 RASA4 RETNLB RIMBP2 RSPO1 RXFP2 SCRT1 SCUBE3 SEPTIN12 SHD SIX1 SIX3 SKIC3 SLC22A24 SLC25A33 SLC26A4 SLC26A9
SLC38A3 SLC6A18 SLC6A4 SLC7A9 SMIM41 SOBP SPATA31C2 SPATA9 SPDEF SPINK14 SPTBN1 SRFBP1 ST8SIA4 SULT1E1 SYK TAS2R46 TAT TCEAL2 TCERG1 TCF7L1 THSD1 TLK2 TM4SF18 TMEM191C TMEM31
TMPRSS12 TMPRSS4 TMPRSS7 TOPAZ1 TSHZ1 TSPAN3 TSPAN32 TSPO2 TUBA4B UBXN2B VPS13D ZBTB42 ZCCHC18 ZFP28 ZIC4 ZNF286A ZNF43 ZNF567 ZNF749 ZNF813 ZNF98
